# MGS1456 Murine satellite cells FACS purified age12mo v age2mo GSE50821

Organism: Mus musculus
Source: Enrichr library SysMyo Muscle Gene Sets
Set type: genes differentially expressed in disease samples or models against controls
Resource: http://sys-myo.rhcloud.com/

Down-regulated or lower (103):
4930403D09Rik Aard Acadl Actn3 Adamts20 Aopep Areg Arl4c B230354K17Rik Blnk Brd7 Bud31 C1qtnf3 Cav1 Cbfb Ccdc134 Cd24a Cdk17 Chchd4 Chrna1 Cnih4 Col3a1 Col5a2 Copg2 Crot
Dbp Ddx47 Dnajb11 Eda2r Eif2b1 Ensa Ephb1 Evl Fam32a Fbxo32 Fcf1 Frmd4a Gfod1 Gm11451 Gm13889 Hagh Herc4 Ier2 Igdcc4 Itm2a L2hgdh Lrrn1 Lsm6 Lyar Marcksl1
Mdfic Med8 Mest Mgam Mir17hg Pfn2 Mrln Msc Mtmr10 Mtrex Nars1 Nat10 Ncbp1 Ndfip2 Necap1 Nrep Nsdhl Ociad2 Phldb2 Plbd1 Plcg1 Polr1d Popdc1 Prkcq Prpf18
Ptrh1 Pttg1ip Qdpr Qng1 Rchy1 Rhebl1 Rnf185 Rnf7 Rpl13a Rpp30 Rragd Rwdd4a Sgo2a Slc35b3 Smc4 Smug1 Ss18l2 Timm8b Trp53inp2 Tstd2 Ubp1 Vash2 Vegfc Vldlr Vps26c
Wdr26 Zfp655 Zwint

Study: GSE50821
